Ammonium-Perfluorocaprylate
Homo sapiens, Enrichr library LINCS L1000 Chem Pert Consensus Sigs

Set type: genes differentially expressed after treatment with a drug or compound
Resource: https://maayanlab.cloud/sigcom-lincs/#/Download

Up-regulated or higher (244):
RCBTB1, ALDH1A1, AGTR1, PNMA2, HOXB2, ITPR1, MOK, ZNF395, NDUFV2, RBKS, DENND2D, TMC5, RAB21, HNRNPA3, PIK3R1, DCN, KLF9, THBS1, FASN, LRRC17, F2RL1, PPP3CA, ADD3, POSTN, PLSCR4,
SEC61G, ZNF91, WWC1, LEPR, NPIPB3, SPINK1, SELL, LMNB1, RBM3, DNAJC7, MYO1B, WASF3, F13A1, ADGRE1, HS3ST1, DIO1, SORL1, GNA15, WASF2, MRTO4, GPR37, EHD4, PAK2, RAB11FIP1, RRS1,
RNASE6, LBP, NNMT, ASPN, UBE2N, CYCS, CST7, SRPX, TAGLN, HSPA2, CD14, LRIG1, PUF60, NACC2, NTRK2, NAXD, MRPS2, BSPRY, VCAN, NDST1, IRF6, SRI, CEBPD, TSPAN8, CDKN2C,
UBE2G2, SAP30, PTP4A2, MT1E, DSTYK, PTN, RIOX2, FKBP5, CALD1, ABHD6, FUBP1, COL4A5, TIMP3, ZNF106, MSRB1, SNRPD1, C1QBP, ZNF107, DIPK1A, TREM1, MRPL12, RFC2, USP48, EFEMP1, HNRNPA0,
GALNT10, KCTD12, UBE2E3, MGAM, ALB, CD99, SH3TC1, GFAP, LGALS1, PPIB, IGFBP2, TJP2, TKTL1, LANCL2, SKAP2, GPM6A, CDC42, RAD51C, NOTCH2NLA, EYA2, ACTA2, C1QTNF3, TRAPPC3, CTBP2, CRP,
PLK2, LIPF, PLA2G5, RANBP1, SIDT1, SAT1, BTG2, SRPK2, NETO2, COBL, NINL, PEG3, PEG10, TBL1XR1, SKAP1, AZU1, HNRNPC, MARCKSL1, PLEKHB1, ORAI2, MAGEB2, DCTN4, SNX1, BMP4, FKBP14,
BAD, EMILIN1, REG1A, ERBB4, PRG2, CADM1, ANXA6, NME1, PON2, XPNPEP1, MAPK1IP1L, MXI1, FAIM, PARL, SUPV3L1, ZFPM2, PDCD4, IFT57, RBP1, AGT, LIMK2, FLNB, PDP1, GSDME, PDLIM4,
RFNG, CSRP1, GAS7, ANPEP, PRKACA, IL17RB, TUBB6, CLEC7A, CDC20, ABAT, TNIK, ATP11B, PTX3, ZNF44, AEBP1, SP100, OGN, S100A10, ARPP19, FTO, MAOB, PFN2, RTL8C, PAPSS1, PVALB,
CORO1A, CBLB, GATM, CDK14, LGALS2, REG3A, RGCC, PNMA8A, TMEM41B, ENTPD1, IKZF1, COL10A1, LMCD1, DDX42, GATA6, GYG1, SMARCA1, ZNF24, NIP7, EIF3I, AHNAK, RTN3, EXOSC4, YBX3, SERP1,
RCBTB2, TACSTD2, BBOX1, RNASE1, PLIN3, GRB7, PER1, NIPSNAP2, STAB1, MPO, GSTA1, CLEC11A, TARDBP, AREG, PHC2, ZBTB16, SSBP2, TCL1A, SYCP2

Down-regulated or lower (247):
PLCB4, SFTPA2, LYST, TSPAN6, DNAJA3, NPAS2, CXADR, HEY1, PDZK1IP1, PCDH8, C1QA, PTGER4, LAPTM4A, TFF3, COL1A2, RETREG1, KRT18, LUM, SOD3, PRKD3, FANCL, LYZ, HEXB, TSPAN13, ALDH2,
SRD5A1, ID1, CTSC, SGK1, TFF1, OSTM1, ATRAID, C2CD2, LAP3, EPHX1, PREPL, ADM, LCN2, SEMA5A, TIMP4, DUSP5, CEBPZ, KLF4, INAVA, TESK1, S100A9, NKX3-1, CCT5, PIGP, SLIT2,
GPX2, DCAF6, SFTPD, RNF167, HSD17B2, AKR1C2, IL7R, CEBPA, KRT15, COL1A1, SMPDL3A, VLDLR, PSMA7, PCNA, DLK1, S100A8, SRC, MMP1, CNPY3, SLC39A8, TIAM1, TMSB15A, ERGIC2, ROBO1, RAB5IF,
QPCT, IMPA2, CXCL9, PCYOX1, RAB8A, CEBPB, TNFRSF11B, CST4, MFGE8, CTH, RAP1GAP, TSPAN12, COBLL1, EGR3, NCAM1, AMIGO2, STXBP6, GULP1, AKR1C1, LY6E, TPD52L1, IFITM1, PLPPR1, ID2, ITGAE,
CNPY2, GEM, BAMBI, HSPA13, NCOA3, SSPN, TMEM214, EPS8, SEL1L3, PLPP2, LGR4, SPART, TRIB2, DKK3, CHST2, IFI27, MOXD1, HDAC9, CEP57, AKR1C3, TFPI, TARBP1, RNASET2, CTSA, LGR5,
MMP9, GPR137B, SATB2, LPCAT1, SPP1, SLC30A1, TPSAB1, PSIP1, PAPSS2, TCIM, GALNT12, CALML5, GBP2, FXYD3, PRKACB, MMP3, HLA-F, SLPI, TXNRD1, KANK1, MED13, BGN, CPT1A, MMP12, MELK,
CEACAM5, GPNMB, CORO1C, SLC38A6, GABRE, KYNU, SLC26A2, ASAP2, IRF2, TMEM158, SLC38A2, DYNLL1, WNT5A, SPINK5, RTN2, SALL1, SLCO1B3, MET, SH3YL1, YIPF3, CLTB, RBP4, GLB1, KLF10, ATP9A,
UBE3B, UBR7, BIRC2, CD69, MUC2, XYLT1, SIK1, PCK1, SCGB2A1, MUC5B, CSTB, ASS1, TNFRSF21, TMEM45A, TENT4A, TDP2, KLF5, CNOT4, SH3BGRL3, TM9SF3, HS3ST3A1, FZD5, QPRT, ECM1, TOX3,
HSPB8, UCP2, NEDD9, SHC1, NTS, PLEKHM1, EMP2, CTTN, CDK19, SMAD7, HOPX, S100P, PTCH1, SORBS2, CEACAM6, CTSD, TMEM123, DST, FGF13, TFPI2, S100A11, ACP5, NAGK, IGHMBP2, AOX1,
CD46, CYP27A1, SMARCA2, GPER1, ADIRF, PERP, CITED2, SLC38A1, MGLL, GRN, MMP7, RGS16, EIF5A, ITSN2, VWF, HSPA1A, SPAG4, CD40, BCAP31, CPS1, CHIT1, ESR1
